Organism: Homo sapiens
Source: Enrichr library Sciplex Drug Perturbation Signatures 2025
Set type: genes differentially expressed after treatment with a drug or compound
Resource: https://jaspar.elixir.no/

Up-regulated or higher (500):
SOS2 TEAD1 ALCAM PLXNC1 PTPRJ MRPS34 CDK19 TUFM COL11A1 WDR20 MED24 CKAP4 PITPNB RNF138 TMPO KATNBL1 VASP SAE1 ACTG1 ALDH3A2 ARPC1B NEDD4 WIPF1 PATJ ARF3
KTN1 THOC7 PLCE1 TUBB RC3H1 RFK ACBD5 TFG GPBP1 SNRNP200 NUP153 INTS10 SAMD8 GGH SYTL2 CHURC1-FNTB TTC7A SRP72 LMAN2 PHACTR2 KLHL8 RAB10 PRDX5 ITGB1 MAP3K8
NUP54 NFIB FKBP3 PRSS23 GGT1 DBF4B HNRNPA2B1 SUGP1 CTSB ITGA5 LOC112694756 MAST2 EPHX1 AKR1C2 PFDN1 IQGAP2 NDUFS8 KANK1 KPNA1 PRSS3 CCSER2 MAP7 CLASP2 SYNJ2BP AKR1B1
NHLRC2 RNF111 HDLBP HMOX1 IGF2BP1 RBM47 CHD1 KMT2A VCP MELK SLC7A11 ATP5MJ RPS5 HNRNPR CELSR1 PFN1 CCDC127 NIBAN2 CLDN2 TRMT112 STK24 POLR2C CKB MRPS18B TUBB4B
HDAC4 CLIP2 HMMR CORIN S100A10 UBR3 ECE1 NMT1 MBNL2 KIF1B ATL3 UBR4 GRTP1 INTS7 PRR11 AKR1B10 TFAP2A LSG1 GHDC NETO2 FN1 POLR2L ING5 THADA DNM2
VDAC2 STAT5B RFX7 RPS3 MAPK14 PEPD SPATS2L TRAP1 PPP1R13L ZFAND5 TRAK1 PIF1 HNF1A FTL SLC7A5 UGGT2 TP53BP1 EYA3 CCDC57 NQO1 CNOT11 UBTF ZNF124 RPAP2 CENPB
EEPD1 ABCC2 UBE2G1 RBMS1 SERPINB1 DNM1L HOOK3 MGRN1 RUVBL2 PTGES3 BDP1 KANSL2 SGO2 TTK PFKFB3 POLE VRK3 LARP1 JAK1 ATP1B1 MTFR1 PRIM2 RPL13A SUN1 SMARCC1
FOXK2 DMAC2 CSNK1D OCIAD1 SPATA7 CHORDC1 PCSK5 CAPN2 PBX3 PKM TRIP11 KRT18 CSNK1G3 ATRAID SMG1 DDX56 DCAF12 PHF21A UBE2H FBXO16 BCAS3 SCFD2 DPP9 TJP1 ABHD2
SLX4IP SMC1A PUM1 CD63 GAB2 RUSC2 AGO3 AKAP13 SLC44A1 LRRC23 TNRC6A TDG STRBP RPL4 EDN1 SLC35B1 CD151 BCKDHB MLXIP SLC6A6 PANK1 POLA2 OPN3 NAA20 MAPK6
GTF2E2 SLC75A1 FLNB ARHGAP18 PRPF8 ACBD6 PRKCSH PPP2R5E MAVS RNF43 UNC93B1 PARD3 ALKBH5 SBF2 RNF217 GFM1 ZNF146 ANXA4 UBE2J1 NAPEPLD GRIN2B MAP3K13 DUSP16 LIMK1 SLC35D2
RNF19A ZNF280D LTA4H KIAA1958 TRAM1 REST BCAT2 MBNL1 KIF3C PHF12 ENO1 CEP350 TRIM33 LCLAT1 OTUB1 MAML2 SMC4 PAPOLA ARHGDIA GMPS SUCLG2 MGME1 KPNB1 TAOK1 CACNA2D1
PHB1 ABHD3 SNAP25 MYLK UGDH RRP12 PHGDH ZFYVE9 CARMIL1 EHD4 SCD PLIN3 KIAA1217 GPX2 GNAI1 TIGAR DHX15 MGST3 TMEM230 AFF1 TXNDC12 FLII KPNA3 KIF5B DNM1
SLC12A2 LARGE1 TNRC6B R3HDM2 GRAMD1B MMS22L CREBBP MFSD12 TNIK ARK2N FASN ZNFX1 FCHSD2 ARHGAP35 NCAPG2 CADM2 BCL2L1 DIDO1 DGUOK RPS11 ADAM10 SPATA6L HDAC9 PHF14 RAD23A
EXOC4 PIK3C2A MISP ALDH1A1 CAVIN1 MUSK MAP3K1 FLYWCH1 DTX2 SMG6 RPL11 LRP5 MGST1 DDOST EIF3A CEP89 CALM1 ASCC1 ARPC4-TTLL3 PCID2 MTA3 ITGA6 DEAF1 CTBP2 CLIC1
LRP6 SOAT1 ADCY9 DHCR7 SLFN5 SRPK1 CTSD SMIM14 PSMA6 RIPK2 AAK1 FITM2 ERC2 RICTOR MRPS35 RPS7 RPS2 SANBR ZNF609 ROCK2 ALDH3A1 ARHGAP21 ANLN TANC1 BSG
VGLL4 POC1B WWP1 SSH2 DLG1 LAMTOR4 DMWD USP47 KIRREL1 SDC1 MMAB RBPJ NCAPD2 WDR82 CCNI ACACA NPHP4 MSN SEPTIN7 GLRX3 PLEKHA6 KRT7 KRT8 CD99L2 TM4SF1
WDR7 KIF23 MAP4K3 BAZ2B CEACAM6 GABPB2 POU2F1 RERE ANKS1B CST3 LPP MAML3 CSNK1G1 GSK3B UNKL LAMTOR1 INSR NINL RTN4RL2 METTL15 IGFBP4 UQCC1 POLK UBE2R2 ADGRE5
RBM8A MYL6 AP2M1 NUDC EEIG2 KIF13A RSRC1 RAB11A RHOC TMEM9 CSNK2A2 TSC22D2 SUPT5H AKR1C1 SELENOF PBRM1 USP25 POTEF PTMS GAPDH ASXL2 ABCG2 YWHAB CEP112 RPL31
STT3B ANXA1 NDUFB7 D2HGDH RASAL2 FMN1 SETD1B RPF2 ZFAND3 SKIC3 HRNR S100A4 PRR14L UBL4A DEK PLCH1 DCAF1 NSF CDK12 CARS1 STX8 RFWD3 RTN4 FLNA METTL5
HNRNPUL1 TPST1 GSE1 GANAB NVL CENPI SMU1 HEATR5A ACTN4 DNAJC22 TXN2 LRCH3 RBBP8 NUP88 TMEM123 TM9SF2 LDLR ZMYND8 CD24 PAXIP1 PRELID1 NRG1 ASF1B MED13L GULP1

Down-regulated or lower (500):
ABCB10, ABCC1, ABCC3, ABI2, ABL1, ABR, ACAP2, ADGRG6, AFF4, AGAP1, AGR2, AK1, AK8, AKAP10, AKAP12, AMBRA1, ANK3, ANKIB1, ANKRD11, ANKRD17, ANKRD26, ANKRD28, ANO6, APBB2, ARF4,
ARHGAP12, ARHGAP24, ARHGAP26, ARHGEF28, ARID2, ARIH1, ASAP1, ASH1L, ASPH, ASPM, ATAD1, ATE1, ATL2, ATP2A2, ATP2B1, ATXN1, ATXN7L1, AUTS2, AVL9, AVPI1, B4GALT1, BABAM2, BAIAP2L1, BASP1, BAZ1B,
BICC1, BIN3, BMPR1B, BPTF, BRAF, CA12, CAB39, CACNA1D, CADM1, CAMK2D, CAMKMT, CANX, CCAR1, CCDC88A, CCDC91, CCNY, CCT7, CD109, CDK13, CDK6, CHD4, CHD6, CLTC, CLU, CLYBL,
CNKSR3, CNTNAP3, CNTNAP3B, COA1, COG5, COL4A5, COPA, CRIM1, CRK, CSDE1, CTCF, CTDSPL, CUX1, CYP20A1, CYP24A1, DCBLD2, DENND4C, DENND5A, DENND5B, DHRS3, DHX29, DHX9, DIAPH2, DLGAP3, DNAAF9,
DNAH14, DNMT3A, DOCK5, DPP8, DPY19L1, DPY19L3, DSCAML1, DSPP, EEF1D, EFNA5, EFTUD2, EGLN1, EHBP1, EIF3M, EIF4EBP1, ELL2, ELMO1, EML4, EMSY, ENSA, EPAS1, EPB41, EPB41L5, EPS8, ERC1,
ERN1, ERRFI1, ETFA, ETNK1, EVI5, EXT1, FAF1, FAF2, FAM120B, FAM168B, FAM222B, FAU, FBXL17, FBXL2, FCHO2, FEZ2, FIGN, FILIP1, FKTN, FMNL2, FNDC3A, FOSL1, FOXN2, FOXP1, FUS,
FYB1, G3BP1, GABRB3, GALNT15, GBE1, GCLC, GCNT2, GLIS3, GNAQ, GNB1, GNPDA1, GOLGA4, GOSR1, GPATCH8, GPC6, GPCPD1, GPHN, GPRC5A, GPRIN3, GRAMD1A, GRB2, HACD2, HDAC8, HECTD1, HERC2,
HIP1, HNRNPD, HP1BP3, HSD17B12, HSP90AA1, HSP90B1, HUWE1, IBTK, IER3, IFT43, IFT88, IGF1R, IGF2BP2, IGSF1, ILF3, IMMP2L, INO80, IPO7, IPO9, IQGAP1, IQSEC2, ITCH, ITGA3, ITGB4, ITGB5,
ITSN1, ITSN2, JPT1, KANSL1, KARS1, KATNIP, KDM4C, KHDC4, KIAA0319L, KIAA1549, KIDINS220, KMT2C, KMT2E, KMT5B, KYNU, LAMB1, LAMC1, LARS1, LASP1, LDHB, LGALS12, LGALS8, LIMCH1, LIPH, LITAF,
LNPEP, LONP2, LPGAT1, LRP1B, LRRK2, LRSAM1, LSM14A, LUC7L, LUC7L3, MACROD2, MAN2C1, MAP1B, MAP3K14, MAP3K20, MAP3K9, MAP4K4, MAPK10, MARCHF8, MARK3, MCPH1, MCU, MED13, MIPOL1, MKLN1, MLLT10,
MLPH, MNAT1, MON2, MPRIP, MRTFA, MTCL1, MTMR3, MTUS1, MUC5AC, MUC5B, MYCBP2, MYO19, MYO1D, MYO5A, N4BP2L2, NAA38, NAMPT, NAT8, NBPF15, NCEH1, NCOA7, NCOR2, NDUFS1, NFIA, NFX1,
NIPBL, NLN, NPAS2, NPAT, NR3C1, NR5A2, NRCAM, NRP1, NSRP1, NT5C2, NUCB1, OSBPL10, OSBPL9, P4HB, PAPPA, PARD3B, PBX1, PCDHB16, PDE10A, PDE4D, PDE7A, PDE8A, PDIA4, PDIA6, PDLIM5,
PEAK1, PER2, PHF20L1, PIAS1, PIGF, PITPNA, PKD1L2, PKN2, PLAUR, PLCXD3, PLEKHA1, PLEKHA5, PNISR, PNPT1, POFUT1, POLR1A, POM121, PON2, PPP1R12B, PPP2CB, PPP3CA, PPP4R1, PRKD1, PRKD2, PRKDC,
PRRC2B, PRTG, PSMD11, PSME4, PTEN, PTPN12, PTPN4, PTPRK, PUM2, QKI, R3HDM1, RAB1A, RAB33B, RABEP1, RACK1, RAD51B, RAP1GAP2, RAPH1, RARRES1, RBBP6, RBFOX2, RBL2, RBM26, RBM33, RBM39,
RBM6, RHOQ, RHPN2, RIN2, RNF103-CHMP3, RNF130, RNF145, RNF38, ROBO1, RORA, RPL23, RPL23A, RPL37A, RPLP1, RPN2, RPRD2, RPS15, RPS17, RPS20, RSL24D1, RUNX1, SCFD1, SEC11A, SEC14L1, SEMA3A,
SENP6, SEPTIN6, SERINC5, SERPINA2, SH3KBP1, SH3RF1, SH3RF2, SHANK2, SHCBP1, SHTN1, SIDT1, SIMC1, SKIL, SLC23A1, SLC2A13, SLC2A3, SLC30A5, SLC35D4, SLC35F3, SLC38A2, SLC4A7, SLMAP, SLTM, SMAD2, SMAD3,
SMARCAD1, SMARCC2, SMIM44, SMYD3, SND1, SNX14, SP3, SPAG9, SPECC1, SPG11, SPIRE1, SPTAN1, SQSTM1, SREK1, SRGAP1, SRPK2, ST6GAL2, ST8SIA4, STAT3, STIM2, STK39, STRN3, SUPT16H, SYNE2, TACC2,
TAF1, TAF3, TAOK3, TASP1, TBC1D8, TCF12, TCF25, TESC, TFCP2, TFPI, TGFBR2, THEM4, THOC2, THSD7A, TM9SF3, TMCC1, TMEM164, TMEM43, TMF1, TMTC2, TNFRSF10D, TNKS, TNPO1, TNPO3, TNRC18,
TNS3, TOGARAM1, TP63, TPM1, TPR, TRA2A, TRAF3, TRIM13, TRIM27, TRIM37, TRIM44, TRIO, TSC22D1, TTLL10, TULP3, TUT4, UACA, UBAP2, UBE2D3, UBE2E1, UBE2Z, UBE4B, UBN2, UBR2, UBR5,
UBXN2A, USP15, USP3, USP32, USP36, USP9X, VCAN, VMP1, VOPP1, VSIG10, VTI1A, WAC, WDR44, WTAP, WWOX, YIPF4, ZFAND6, ZMYM2, ZNF207, ZNF518A, ZNF638, ZNF644, ZNF652, ZNF655, ZNRF1

Gene set: A549 RAMELTEON 100NM 24H
